CPC002 HA1E 24H-sb 202190-10.0
Homo sapiens, Enrichr library LINCS L1000 Chem Pert

Set type: genes differentially expressed after treatment with a drug or compound
Resource: https://clue.io/

Up-regulated or higher (85):
ITGB5, PCNA, HNRNPL, BRD3OS, AOX1, ABI2, DLEC1, DTNA, AGER, PDE6G, NR0B2, CYP2E1, MYCBP2, ASPN, TAF4, ST3GAL6, CTTN, HMOX1, ZNF839, ZP2, WSB1, ZNF83, ELP4, NPEPL1, ITGBL1,
KDM5B, FUS, ZNF93, MLEC, ZRSR2, MARS1, KAZN, ZNF84, RFC5, CALM1, ZNRF4, TGM1, REEP4, ALOX5AP, ALMS1, CNPPD1, NR2F6, BABAM2, RNMT, RPA1, CCKBR, KDELR2, CLASP2, FRS2, OR10J1,
NPBWR2, IGFBP1, ANKRD2, PMP22, ATN1, ZKSCAN4, ITGB6, ATP8B4, CCDC144A, PPP2R5D, FBXO24, RREB1, ZNF821, PNLIPRP2, POLR1HASP, EPS8, NR0B1, GUF1, STK10, FGA, AFF1, ZNF862, YME1L1, ARID4B, MAPK1IP1L,
ITGB3, LIMK2, HAVCR1, NPDC1, MBNL1, PRP4K, C6orf120, HYAL4, SLC25A4, INO80B

Down-regulated or lower (55):
ACTN4, ADAMTS7, ADCY2, ADGRB1, AKT1, AP1M2, AP3D1, APOBR, APOC1, ASGR2, AZIN1, B3GALT1, B4GALT7, BAHD1, BBS4, BUB1, C9, CALU, CARMIL1, CCHCR1, CDKN2D, CHD3, CHI3L1, CHRNG, CIB2,
CNTFR, COCH, COL11A1, CRB1, CTBS, DNAH17, DOCK5, DR1, DRAM1, EIF3M, EIF4A1, ERLIN1, FAIM, FASN, FGFR2, GCAT, GP2, GYS1, HGF, MOG, NOTCH1, NR3C1, POU3F2, PPP1R17, PSMC4,
RITA1, SLC5A6, SLC66A2, STIMATE, XBP1
